# CPC006 SW948 6H-zm 336372-102.71

Organism: Homo sapiens
Source: Enrichr library LINCS L1000 Chem Pert
Set type: genes differentially expressed after treatment with a drug or compound
Resource: https://clue.io/

Up-regulated or higher (28):
- ABCB6 (ATP binding cassette subfamily B member 6 (LAN blood group))
- ADCY2 (adenylate cyclase 2)
- ADCY9 (adenylate cyclase 9)
- ADH5 (alcohol dehydrogenase 5 (class III), chi polypeptide)
- ALDH7A1 (aldehyde dehydrogenase 7 family member A1)
- ATXN2L (ataxin 2 like)
- BAG3 (BAG cochaperone 3)
- CBLL1 (Cbl proto-oncogene like 1)
- CXCR5 (C-X-C motif chemokine receptor 5)
- DHX9 (DExH-box helicase 9)
- EI24 (EI24 autophagy associated transmembrane protein)
- GRK6 (G protein-coupled receptor kinase 6)
- ITCH (itchy E3 ubiquitin protein ligase)
- MAGOHB (mago homolog B, exon junction complex subunit)
- MAP2K2 (mitogen-activated protein kinase kinase 2)
- MPC2 (mitochondrial pyruvate carrier 2)
- MSX1 (msh homeobox 1)
- MTMR7 (myotubularin related protein 7)
- NPAS2 (neuronal PAS domain protein 2)
- ODR4 (odr-4 GPCR localization factor homolog)
- P4HA2 (prolyl 4-hydroxylase subunit alpha 2)
- RAD50 (RAD50 double strand break repair protein)
- SPICE1 (spindle and centriole associated protein 1)
- TAF1D (TATA-box binding protein associated factor, RNA polymerase I subunit D)
- TRIM13 (tripartite motif containing 13)
- UBQLN2 (ubiquilin 2)
- VEGFA (vascular endothelial growth factor A)
- ZNF821 (zinc finger protein 821)

Down-regulated or lower (31):
- CA12 (carbonic anhydrase 12)
- SH3BP5 (SH3 domain binding protein 5)
- DSG2 (desmoglein 2)
- EIF4E2 (eukaryotic translation initiation factor 4E family member 2)
- HSPH1 (heat shock protein family H (Hsp110) member 1)
- ATP2A3 (ATPase sarcoplasmic/endoplasmic reticulum Ca2+ transporting 3)
- CENPC (centromere protein C)
- ERBB3 (erb-b2 receptor tyrosine kinase 3)
- BATF (basic leucine zipper ATF-like transcription factor)
- MELK (maternal embryonic leucine zipper kinase)
- CCR9 (C-C motif chemokine receptor 9)
- ICAM3 (intercellular adhesion molecule 3)
- EML3 (EMAP like 3)
- DAG1 (dystroglycan 1)
- NOTCH1 (notch receptor 1)
- HCG4B (HLA complex group 4B)
- C6orf62 (chromosome 6 open reading frame 62)
- G3BP1 (G3BP stress granule assembly factor 1)
- NAXD (NAD(P)HX dehydratase)
- CCR3 (C-C motif chemokine receptor 3)
- ADAMTS2 (ADAM metallopeptidase with thrombospondin type 1 motif 2)
- KXD1 (KxDL motif containing 1)
- ACSBG1 (acyl-CoA synthetase bubblegum family member 1)
- RFC2 (replication factor C subunit 2)
- DCPS (decapping enzyme, scavenger)
- CASP6 (caspase 6)
- CACNB1 (calcium voltage-gated channel auxiliary subunit beta 1)
- ARHGAP28 (Rho GTPase activating protein 28)
- BLTP1 (bridge-like lipid transfer protein family member 1)
- HFE (homeostatic iron regulator)
- PCLAF (PCNA clamp associated factor)
